BRD-K76966915
Homo sapiens, Harmonizome dataset LINCS L1000 CMAP Chemical Perturbation Consensus Signatures

Set type: small molecule perturbation
Association: gene-small molecule associations by differential expression of gene following small molecule perturbation
Measurement: gene expression by L1000 assay

Increased expression (249):
COQ6, TAS2R3, NEU3, AVPR2, ADAMTS12, AGFG2, TRIM14, FAM90A1, SSX2IP, LINC00474, ZBTB24, RYR3, SLC8A1, RPP40, ORC3, CKS1B, IFNA14, LLPH, MPHOSPH6, KREMEN2, PON3, EXT1, GPC5, KIRREL1, FYB1,
PXMP4, CHMP5, WNT16, MRPL35, NECAP2, GS1-600G8.3, NR5A2, CD164, SNRPN, FGF14, NTNG1, TFR2, KRT32, FCN2, SARDH, PON1, CA7, LRTM1, AZGP1P1, DPF3, CALML5, ERBIN, PCMTD2, CA5A, H4C1,
F8, GABRR1, CDADC1, SYNC, XPNPEP3, GPATCH4, NRAP, LAMB4, MRPS18B, RIC3, PTPRK, PRR15L, COMMD10, ACTG2, FGF5, SLC2A4RG, DGKG, SLC6A7, MMADHC, XRCC2, CHRM2, TAAR3P, NEK2, SDAD1, PIN4,
KCNA1, TMEM14B, PLAC1, MYBPC1, MGST2, CNBP, LECT2, MSH4, DCAF16, SRP9, GLIPR1, NALF1, HRH4, TMEM147-AS1, COL19A1, SOX30, TTPA, CTAGE11P, MIS18A, RGS19, TULP2, FGL2, GABRA2, DKK3, RHBDL1,
OR5I1, UGT2B28, HEMK2, PAGE1, GNMT, SP140L, UCN, CDH7, LGI1, SPATA31F2P, PPBPP2, OR3A1, UTP6, CCDC82, TNNI3K, TBX5, ITIH4, PTH2R, TES, CACNG1, UBE2G1, BCAP29, RIMS1, MUSK, LIAS,
P2RY4, CETP, SNRPD3, ADH6, EPHA5, HOXA4, MATR3, CYP2R1, FAM234B, STAB1, CNNM1, DCAF6, P2RX6, ZNF74, BOLA1, ZNF280B, SLC35A5, GPR31, COL8A2, TAS2R8, HPR, RBX1, CSRNP3, GDF9, CRYGA,
OPRM1, SSBP1, SPRYD7, CD44, CALD1, KLRG1, ABCD2, GABRA4, ART3, IFNA4, PPP1R3A, SCN8A, ARNT2, FOXF2, ADAMTS6, CFHR5, CYP2J2, DNASE2B, NAA11, UNG, POU1F1, CMA1, FAM76A, KMT5A, BLVRB,
CACNG2, MRPL39, FOXF1, PHKA1, LRRC37A4P, GALR3, GSTA3, SSTR1, TXNL4B, C8G, ZNF207, ADAM30, NUP37, CACNA2D1, MAPKAPK5-AS1, HGF, PGGT1B, ANP32A, IFNA7, PPCS, GPR37, GPR87, CAMK1G, HMGN1, SH3TC2,
POLR1HASP, PDC, MTMR8, GABRB1, GLRA1, LCT, KCNIP1, IGFBP3, MTX2, CXCR5, ATP1B2, PSG5, DHFR, DDX47, LYRM2, PSG9, FAM120C, NIF3L1, OR10J1, PAX4, MDM4, OR12D3, ITGB1, NUP62CL, ZC3H15,
PRPSAP1, NDUFB6, ELK4, AKR1C4, BCO1, CASQ2, COLEC10, PRODH, RPS6KA6, HTRA1, SLC2A2, KRTAP5-8, APOC1, NDUFB3, MAGOH, FZD7, ZNF205-AS1, ATP1A2, LINC00939, CDY1, IFNA21, ADAT1, MAGOHB, GLOD4

Decreased expression (189):
RBM6, KIF1B, PALM, FBRS, SMARCD1, BAZ2B, ZDHHC18, ADAMTS5, IRF4, SLC37A1, NRDC, IMPDH2, ASXL1, PF4, GFPT2, HDLBP, F11R, CHD7, SASH1, GDAP1L1, BICRA, LAMC2, IL22, SLC7A8, PRKCZ,
PLXNB1, NECTIN2, HACL2, PLAGL2, ME3, RRAGD, NFKBIA, BACH2, TP53TG5, ITPKC, AP1G2, NUDT4, ELMO1, TRIB1, ANXA11, KDM5C, CYTH3, KIF21B, ENTPD4, IQSEC1, ZBTB43, SIK3, SOX4, IP6K1, DDRGK1,
SMARCA4, SLC67A1, QKI, IQCC, HERC1, GTF3C1, LIF, HIVEP2, KLHL25, SGPL1, CREB5, NDUFV1, CH25H, MAST4, ZHX2, PRDM1, RBM10, PHLDB1, EGFR, LPGAT1, MSL3, TNFRSF14, ARHGEF2, GNL1, SLC38A12,
SLC35C1, TP53BP1, XBP1, ZNF592, FURIN, LILRB3, NOX5, CDS2, SETD1A, MAP3K4, BMP6, SLC44A4, AURKC, RETREG2, KIF13B, UBE4A, HTT, WDR6, TCN1, PHLPP1, DYNC1H1, RBM17, CELSR2, BHLHE40, MBOAT2,
BEST1, STAT5A, AGPAT4, MAP4, RABAC1, ST7, NPAT, APOBEC3F, GAS7, PRKD2, SPATA2L, PHTF1, CACFD1, PITRM1, PER1, TBC1D10B, PLEKHG3, ZCCHC24, DCUN1D2, MOCS1, TUBB2B, DCTN2, UBXN1, SIDT2, SPX,
RRAGC, CRY2, AFG3L2, MAP3K8, SLC19A2, ENTPD6, ECSIT, TNFAIP6, ZNF768, KAT5, PELI2, MSANTD2, ARFGAP2, TGFBR3, CLCF1, ADCK2, FMNL1, TBX19, PI4KB, TMF1, PELP1, BCORL1, ZNF337, TYRO3, PLCH2,
ACP2, FNBP4, AMPH, SND1, TALDO1, APOL2, TBC1D16, SLC30A9, AACS, ALOX12, C14orf93, BHLHE41, TFF1, ASCC1, PPP3CC, URGCP, RUNX1, MANF, ADRA2A, IER3, SF3B4, PPP2R2A, FGF17, STUM, ELF4,
ELF5, ZBTB39, PMP22, CX3CL1, IDH3G, GLDC, ENC1, AGAP2, TMEM222, ITGB3, NDST2, PTPN6, CTCF, MUL1
